Organism: Homo sapiens
Source: Harmonizome dataset LINCS L1000 CMAP CRISPR Knockout Consensus Signatures
Set type: gene perturbation
Association: gene-gene associations by differential expression of gene A following perturbation of gene B
Measurement: gene expression by L1000 assay

Increased expression (250):
LY96, CA2, PI3, VNN1, PDZK1IP1, ZDHHC6, MYL9, STAT3, FTH1, SGK1, TYMP, COL11A1, STXBP2, PEG3, ENC1, ATP6V1D, AMDHD2, BCL2A1, CXCL8, CLEC2B, EVI2A, IL32, TIMM22, LGALS2, PDHX,
LCN2, TFRC, PRKAR2B, S100A7, S100A9, CCND1, GJA1, AIM2, GUCY2C, PGGHG, SLC39A14, TNFSF4, COL5A1, IL1R2, JMJD6, MAN2A1, RHOF, CSGALNACT1, ITGAM, H2AC6, AK4, MXI1, ALOX5AP, ARHGEF3, BST2,
RUNX3, MMP11, BEX3, TNFSF10, SLPI, YIPF5, HERPUD1, MICAL2, ACTN1, CLNS1A, KLK10, DRC9, RASGRP1, SHTN1, SERPINB8, TNFRSF10B, SULF1, MCTP1, CTSZ, MARCKS, PDPK1, BRD4, MMP12, PLAUR, PAK1,
EHF, KLK11, CAMK2N1, RCAN1, SLFN12, ARMCX2, CEBPB, LEPROT, CCL20, ANXA3, H2BC21, NME3, OPTN, IL1RN, CAPG, DCAF6, GSTM3, ABHD6, CAPRIN1, CCL5, HNMT, PHB1, IQGAP2, ALG8, SIRPA,
MXRA7, SELENOW, BBX, CALD1, RAB29, ATP6V1C1, KRT16, NUDT4, H1-2, HP, PALLD, CTSA, NAT1, LST1, LRRFIP1, PODXL, NFIC, TGFB1, RGS10, ZNF281, IL6ST, ZMAT3, SOX9, SERPINB2, WBP1L,
LTF, HLA-DRA, SOAT1, CYBRD1, RUNX1, LCP1, NSA2, EMC3, DRAM1, RRS1, TNFRSF12A, CSF2RB, MVP, LGALS3, SAMSN1, ABLIM1, AIF1, EPHA4, SELL, ABCC4, GFUS, POLDIP2, PXDN, CD52, YTHDF1,
SAR1B, PIP, ETF1, BSG, RFTN1, TPM2, GTF2H1, CDA, TWF2, PLAAT4, GPR137B, ERAP1, CD27, TTC1, APOBEC3A, ZNF148, DSP, IFITM1, KRT14, NELL2, FXYD2, ZYX, PPDPF, FYB1, MYOF,
JCHAIN, NCF2, BIRC3, TCEAL9, RHOB, DDX21, GPR65, COL6A2, CD53, UCP2, GALNT10, ENAH, DNAJC24, TRIM44, CD74, EMP3, ADAM12, TPST2, FKBP1A, HSPH1, NSMF, SRPRB, RSAD2, TAF10, EYA2,
THEMIS2, KCNN3, WASHC4, MARK2, CITED2, OSTM1, MGAT4B, TMEM45A, PYCARD, IL21R, PHLDA2, COL1A2, SQSTM1, JOSD1, C11orf58, CCNG1, MIR22HG, CASP10, SERPINA3, POU2AF1, CHI3L1, PIK3CD, TUBB2A, GZMA, RASSF2,
CDKN1A, ATP6V0E1, SOD2, TPP1, SLA, ZNF91, S100A12, LOXL1, ADAMDEC1, TNFRSF14, TNFSF14, NDP, HSPB1, BPGM, RBM34, MREG, CHPT1, TNIK, CD163, WWC1, DCT, CCK, IFIT3, TOM1L1, RESF1

Decreased expression (249):
SSBP2, GNAS, AKR1C2, DCLK1, CDC20, AQP1, AKR1C1, SCNN1A, SYT1, LSM5, TEX10, BMP4, ADH1B, CD320, CHGB, AGR2, AGTR1, RTN1, APLP2, ADIRF, NEFH, SRPX, SMC1A, ALDH1A1, PCP4,
MAP7, FABP4, NPIPB3, SYNGR3, ADGRF5, FGF13, PAN2, TMT1A, CHRDL1, PTN, MYO5C, TGFBI, CFD, ALDH3A1, LPAR1, PPL, TSPAN7, RET, GPM6B, S100P, RAPGEF5, TFPI, TMEM100, MYH11, ACKR1,
DYNLL1, AOX1, AKR1C3, CHIC2, PPARG, FABP5, NMU, COPS7A, TFF3, TFPI2, TMX4, ARHGAP29, GRIA2, SELENOP, KCNS3, PTPRN2, KANK1, PDGFRA, SORBS1, CXCL12, CACNA2D2, GUSBP3, APOD, FLRT3, NEBL,
XYLT1, CYP4B1, COL14A1, CEACAM5, TGFBR3, CYTH1, SCGB1A1, AQP3, PLCB1, MAOA, RAD23B, GLS2, ADGRL4, FXYD1, TUBB2B, RELN, MB, KRT19, FGFR1, TACC2, TPPP3, SFTPC, PLPP1, CRYBG1, AUTS2,
PXMP2, PEG10, COL4A6, DNAJC12, CEP15, CLEC3B, MFAP4, ITGA8, CYP2B6, COQ8A, TAC1, CD302, FANCL, CPA3, STMN2, TJP2, EGFL6, PGAP4, NETO2, CDH1, ANGPT1, MAGI2, PSCA, REG3A, MAGED1,
CPE, COG7, VEGFD, THSD7A, SERPINI1, S100A4, SFTPA2, OLFM1, HGF, HMGN3, TCIM, MT1M, SUV39H1, NR2F1, ATP8B1, CCNF, NBEA, CAMTA1, COLEC12, SMAGP, SFTPD, DPT, CDKN2A, CDO1, PRUNE2,
PRSS3, PLAGL1, DPYSL2, VSNL1, FHL1, LRRC37A3, COL6A3, EPB41L4B, MEOX2, CYFIP2, PCDH9, SPRY2, GET1, ABCA8, REV3L, ELOVL4, SEPTIN10, SPOCK1, INA, ANPEP, HMGB2, CD36, BACH2, ADCY1, HBB,
FBLN1, SELENBP1, MID1, PCSK1, ALB, ATP1A2, ENTPD3, PROM1, MT1F, MT1E, ST18, PTPRD, LAMB1, CST3, TMSB15A, TLE4, HDAC6, UCHL1, GNAL, TBC1D30, NEFM, PUF60, AMACR, FRZB, AOPEP,
GPSM2, GSTA4, SASH1, FRY, MANSC1, TXNIP, CMAHP, SEPTIN6, HMGB3, CDCA8, TRIP13, RASL12, WIF1, LGR5, DST, FAM13A, SPRY4, SFTPB, PDGFC, TSPAN13, TM4SF1, LMO3, SERPINA1, SPRED2, SGCG,
FGFR3, MAL, GPX2, ELF5, RPS6KA2, TXN, RRBP1, IGFBP6, ADARB1, SCG5, RBPMS, CDKN1B, DDAH1, PBX1, DKFZP586I1420, EPCAM, HAUS2, SVEP1, CPB1, PTGS2, HNRNPA2B1, ST14, RALGPS2, CAVIN2

Gene set: MILR1
mast cell immunoglobulin like receptor 1 (NCBI Entrez Gene Database, 284021)
Link: https://ncbi.nlm.nih.gov/gene/284021
